Set: RPS6KA5 knockdown 96h A375
Species: Homo sapiens
Database: Enrichr library L1000 Kinase and GPCR Perturbations
Set type: genes differentially expressed after knockdown, knockout, mutation or overexpression of the named gene
Resource: https://clue.io/

Up-regulated or higher (300):
SYT5 GSTA4 ZNF75D SSTR2 H3-4 NOC3L YY1 ZFTRAF1 SNTB2 H2AC15 CCDC57 KRT35 H4C2 NR2C1 ATOH1 GUCY2F CDKN2B LOC57399 PRMT8 GPR135 BFSP2 NR5A1 DDR1-DT SLC4A5 RAD51B
GABRA5 SCN11A IL17A ZNF556 HEYL GNRH1 MYF5 POLR2C SLC25A42 DLGAP1 CRACDL LAGE3 EEF1AKMT2 IL2 CSN1S1 NOCT ANP32A-IT1 NAV3 MAU2 SP3P GAD2 SYCE1L RPS2P45 CBX8 MLL4
SPATA6L CNKSR1 PAH SIN3B LAMA2 SEMG1 KCNA4 MED16 DISC1 KRTAP4-7 OGA FBXO22 LLPH SOX3 CSF3 DAGLA RANBP17 OR3A2 SYNPO2L C2CD2 ZNF81 ALDOAP2 BRSK2 WDR44 PDE12
PPY2P CRISP2 GPX5 SLC25A30 CMKLR2 KIAA0509 GDNF KLRC4 WNT1 YAP1 SPIN2A BTRC MAMLD1 ST3GAL6 TRMT61A RHOD HTR7P1 KLRA1P PRR11 DKFZP434A062 IL18BP CLPS FSTL4 ECSIT EFNA2
PLEKHH3 DIABLO CHD5 TMEM231 NPC1 ROS1 TAF6L DENND6B FBXW10B NME8 GRIN2C PAX8 H2AP CTAGE1 LARGE1 PAX4 MLLT3 KDM3A DYM ART1 IL12B PIK3R4 ACADS RRP9 KIAA1661
CDH9 NIN AGTR2 RAVER2 TNPO1 WHRN ENTREP2 KIAA0087 FICD TAF6 GPR22 TERF1 GABRP H2AC16 SMIM2 KIR3DX1 CKMT2 PCDHA2 COQ6 GRIN1 KCNH1 PTTG2 LINC01587 SREK1IP1 ST20
H4C6 LOC100507619 ELAC2 PIGL PRX IFNA16 RBM26 WNT6 SOD3 LRRC37A4P AVIL ZMYM5 BAZ2A TUBA1B KNL1 ZNF835 TMC7 SOCS3 SLIT1 LHX5 IGHA1 PARD6B TRPM8 SCLY INPP5K
EXOSC1 SERP1 CHPF IGSF9B KCND1 FBXO24 PRND PXN TAS2R13 EDA SLC5A4 CCNJL CHRNB4 SSTR3 DLG5 HTR2A FOXG1 IGH TPM2 RCBTB1 C22orf46P GTPBP1 KRT3 FOXB1 MYO5A
ADRA1B RORB SAA3P KRTAP2-4 VRK1 ZNF287 SPTLC2 PCDHGA1 INTS9 DTX3 MTRF1L CRHR1 SIGLEC8 TEX13A ANO2 CACNA1I MED9 RAB7A KALRN DIAPH3 ZNF221 TRIM3 SPRYD7 SARDH ZNF611
LBX1 KDM8 MAPK4 ULK4 KCNV1 AASS LOC100131298 IFNA14 PRKCG DCTN1 CDH20 CHRND ATF7IP2 CDKN2A-AS1 SEMA3C PSORS1C1 KITLG RNF32 AFF2 MBTD1 CCK TREH SIL1 PBOV1 VEZT
NDUFAF5 KISS1 FZD8 TRADD SMYD3 GABRB3 H3C12 TRMT44 PRELID3B BTBD7 TNP2 CACNA1E ZFPL1 IL36R CBFA2T2 ABCC9 MUSK RFX3 NAG18 IFNW1 HRH4 DAPK2 HCRTR1 ITGB1 MLLT1
OSBPL7 AFDN KCNMB2 PAPOLG RBM12B-AS1 LOC100507164 LCOR ABCD1 CHAT IFNA4 GARNL3 MAPK8IP3 BMP8B MAP2K2 PCDHA10 CACNG2 SV2C PPIAL4A VPS35 OR2J2 PNMA2 OR7A17 CYP24A1 UCN OPRM1

Down-regulated or lower (300):
ABT1, ACOX3, ACSM5, ACTR5, ADCK2, ADNP2, ADPRH, AGPS, ALOX12P2, ANG, APBA2, APC, APOL3, APP, ARF3, ARHGDIG, ASB13, ASCL3, ASTE1, ATF4, ATG10, ATG9A, ATP10A, ATP2A2, ATXN8OS,
BAG5, BCL2, BLTP1, BSCL2, BSDC1, BTBD18, CA14, CACNB1, CANT1, CANX, CASP6, CASQ2, CASR, CCR4, CDH7, CDKN2AIP, CDON, CHST2, CIITA, CNTN1, COA7, COQ10B, COQ8A, CPAP, CROCCP2,
CSTF2, CTRC, CYTH1, DAP, DCTPP1, DDX47, DECR1, DGCR11, DNAJC9, DUSP26, EEF2KMT, EIF2B1, ELF1, EMG1, ENO2, ENOPH1, ENSA, EOGT, EPHB2, EXOG, FADS1, FBXL14, FBXO42, FBXO7, FKBP15,
FMO6P, FOXJ2, FOXM1, GABPA, GABRR2, GIGYF2, GIT2, GOLGA1, GPR12, GPR137, GPR21, GPX3, GRAP2, HACD3, HDHD5, HMGB1, HMGN2, HMGN5, HNRNPD, HOXC5, HP1BP3, HRH2, HS1BP3, HYAL1, IHH,
IK, IL22, IMP3, IQGAP1, ISCA1, ITIH4, JUND, KANK1, KAT8, KBTBD11, KIAA0040, KIAA0232, KLHL12, KLHL20, KRTAP5-9, LAIR1, LANCL1, LIMA1, LIMS3, LINC00652, LOC283683, LOC441601, LPCAT3, LPCAT4, LRRC23,
LSM1, MAGI1, MAP3K6, MAST4, MAX, MBTPS1, MED6, MGAT1, MGST3, MOCS3, MRPS27, MSRB2, MTF1, MTMR2, MYD88, MYO19, NAA60, NBL1, NCAPD3, NCKAP1L, NDUFAF1, NIF3L1, NOL12, NPTXR, NPY6RP,
NSD1, NUDT13, OR1D2, OR5I1, OSBP, OXT, PAGR1, PCM1, PCNA, PCOLCE, PCSK7, PCYT1A, PDPR, PEX1, PEX2, PGPEP1, PIGG, PISD, PIWIL2, PLEKHM2, PLK3, PNLIPRP1, POLG2, POLR3F, POM121,
PPIA, PPIB, PPP1R12B, PPP1R2, PPP2R2B, PRAMEF12, PRDM2, PRIM1, PRKAR2A, PRP4K, PRR13, PSKH1, PSMB2, PSMD11, PTPN11, R3HCC1, RAB26, RABIF, RBL2, RBM15, RBMS2, RCHY1, RCL1, REG1CP, RENBP,
RFC1, RHCE, RMDN3, RNASEL, RNF122, RNF130, RNF146, RSRC2, SC5D, SF3B1, SFI1, SH2D4A, SIRPG, SLA, SLC12A6, SLC1A5, SLC25A14, SLC29A2, SLC2A9, SLC35E2B, SLC35H1, SLC6A4, SLC8B1, SMA4, SMAGP,
SMG5, SMG8, SNAP25, SNRNP27, SNX19, SNX4, SOCS6, SRGN, SSX5, STARD8, STX17, STX3, SUN1, SYNC, SYNGR1, TAF1, TARS2, TBC1D15, TBX21, TCP10L3, TEFM, TES, TEX261, TFIP11, TGFBRAP1,
TIMM17A, TK1, TM4SF4, TMBIM1, TMC6, TMEM140, TMEM164, TMEM183A, TMEM186, TMEM53, TMEM94, TNFSF8, TOM1, TRAM1, TRIM14, TSN, TSPAN4, U2SURP, UBC, UBE2NL, UBOX5, UGGT1, UPK2, UQCRB, URGCP,
UTP20, VAC14, VAMP4, VEZF1, XPC, YBX3, YJU2, ZBTB1, ZBTB39, ZBTB5, ZDHHC3, ZKSCAN3, ZNF142, ZNF195, ZNF35, ZNF384, ZNF395, ZNF419, ZNF510, ZNF544, ZNF586, ZNF614, ZNF764, ZSCAN12, ZSCAN32
